Experiment: HOXA11 SIRNA MDAMB231 HUMAN GSE79586 RNASEQ UP
Species: Homo sapiens
Database: ChEA3 benchmark signatures
Content: genes that go up after a single transcription factor is knocked out, knocked down or overexpressed (GEO study)

Genes (398):
ABCA1, ACLY, ACTB, ACTG1, ADAM8, ADGRE5, ADGRF5, ADRM1, AGPAT3, AIDA, ALDOA, ANKRD52, ANP32B, ANXA5, ANXA6, AP2S1, API5, ARHGDIA, ARPC1A, ARPC2, ASNS, ASPH, ATF4, ATL3, ATP2A2,
ATP2B1, ATP5F1B, AURKA, B3GNT5, BIRC3, BNIP3, BNIP3L, BSG, BZW1, CALM1, CALM3, CALR, CANX, CAPN2, CAPRIN1, CAPZA1, CARS1, CCN1, CCNA2, CCT3, CCT5, CCT6A, CCT7, CD44, CD74,
CD82, CDC20, CDC25B, CDCP1, CDK6, CDV3, CEP55, CERS2, CFL1, CKAP2L, CKS1B, CLIC1, CNOT12, COL4A2, COL5A1, COLGALT1, CORO1C, CSE1L, CSF1, CSF2, CXCL8, CYCS, DCP2, DDIT4, DDX21,
DDX39B, DDX3X, DEK, DLG5, DNAJB6, DNAJC5, DNMT1, DNPEP, DUSP5, DYNC1H1, E2F7, ECE1, EEF1D, EEF1G, EEF2, EFHD2, EGFR, EHBP1L1, EHD1, EHF, EIF1, EIF2S2, EIF3B, EIF3C, EIF4A1,
EIF4EBP2, EIF4G1, EIF4G2, EIF4H, EIF5, EIF5A, EIF6, ENO1, EPHA2, ERO1A, ERRFI1, FADS2, FBL, FEN1, FLII, FLNA, FLNB, FNDC3B, FTH1, FTL, G3BP1, GALNT2, GAPDH, GARS1, GNAI2,
GNB1, GOLGA4, GPAT3, GPX1, H1-0, H2AX, H2AZ1, H2AZ2, H3-3B, HIPK2, HIPK3, HLA-A, HLA-DRA, HLA-DRB1, HMGA1, HMGB2, HNRNPA2B1, HNRNPA3, HNRNPD, HNRNPF, HNRNPU, HNRNPUL1, HOMER2, HOOK1, HPCAL1,
HSP90AB1, HSP90B1, HSPA5, HSPA8, HSPA9, HSPD1, HUWE1, HYOU1, IARS1, ICAM1, ICMT, IER3, IGF2R, IGFBP4, IL6ST, ILF3, INSIG1, IPO5, IPO7, IRAK1, ITGA2, ITGA3, ITGA5, ITGA6, ITGB1,
ITPR3, JARID2, JPT2, KIF1C, KIFC3, KLHDC3, KPNA2, KPNB1, LAMB3, LARP1, LBR, LDHA, LDHB, LDLR, LGALS1, LIMK1, LMNB1, LMNB2, MAP4K4, MAPK6, MARS1, MCFD2, MCM3, MCMBP, MEA1,
MELK, MET, MICAL2, MKI67, MKNK2, MMP14, MORF4L1, MPRIP, MRFAP1, MSN, MT2A, MTDH, MYO1E, NAMPT, NAP1L1, NCAPD2, NCAPG2, NCOR2, NDC1, NFE2L1, NFKBIA, NIBAN2, NPM1, NRAS, NT5E,
NUCKS1, NUCLEOLIN, NUP58, OAZ1, P4HA2, PA2G4, PABPC1, PAFAH1B2, PALM2AKAP2, PANK3, PAPOLA, PBRM1, PDIA3, PDIA4, PFKFB4, PFKP, PFN1, PGAM4, PGK1, PHC2, PHLDA1, PKM, PLAU, PLEKHB2, PPIA,
PPIB, PPIF, PPIL1, PPP1R14B, PPP1R15B, PPT1, PRPF8, PSMD2, PTBP1, PTGES3, PTK2, PTMA, PTPN14, PTPRJ, PXDN, QSOX1, RAB31, RAD21, RAD23B, RAN, RANGAP1, RC3H2, RCC2, RDH11, REEP3,
RHOC, RNASE12, RPL12, RPL18, RPL18A, RPL27, RPL3, RPL35, RPL36, RPL4, RPL41, RPL8, RPL9P8, RPLP0, RPLP2, RPN2, RPS10, RPS2, RPS21, RPS24, RPS3, RPS3A, RPS5, RPS6, RPS7,
RPSA, RRM1, RRM2, RTN4, S100A10, S100A11, S100A9, SARS2, SDC4, SDCBP, SEC61A1, SEMA4B, SERBP1, SERPINA1, SERPINE1, SERPINH1, SET, SETD7, SFXN1, SH2B3, SH3KBP1, SHMT2, SLC16A3, SLC1A5, SLC20A1,
SLC22A5, SLC25A5, SLC2A1, SLC2A3, SLC43A3, SLC6A6, SLC7A1, SMAD3, SMARCA4, SMC1A, SMC4, SNRNP200, SOD2, SQSTM1, SRPRA, SSR3, SSRP1, STAT3, STC1, STIP1, STK40, STMN1, STT3A, STT3B, SUN1,
SUN2, SYNGR2, TCP1, TFRC, TGFBI, TGFBR1, TGFBR2, TIMP2, TMED10, TMED5, TMEM87B, TMSB10, TNC, TNFAIP2, TNFRSF10B, TNRC6A, TPD52L2, TPI1, TPM3, TPM4, TPX2, TRIM28, TRIP10, TTYH3, TUBA1B,
TUBA1C, TUBB4B, TWF1, UBC, UBE2C, UBE2D3, UBE2V1, UBE3C, UHMK1, VCP, VDAC1, VEGFA, VIM, WDR1, WDR82P1, XPOT, XRCC6, YARS1, YBX1, YWHAB, YWHAE, YWHAZ, ZFP91
